CPC015 HEPG2 6H-mitomycin c-10.0
Homo sapiens, Enrichr library LINCS L1000 Chem Pert

Set type: genes differentially expressed after treatment with a drug or compound
Resource: https://clue.io/

Up-regulated or higher (86):
JPT2 EPHX2 BMP7 AKAP13 MYC CMTM6 DTNA PPP1R14B ANAPC5 AURKA PEA15 PATJ TCP10L3 PODNL1 TNFAIP8 NR4A2 BTN2A2 UBE2C ICAM2 OGT WWC2 HSPG2 ZXDC KCNA3 SQLE
TM4SF1 GATA3 ATP2B2 ARHGAP33 P4HTM WASHC3 DDX31 IMPG1 MAP4K5 FHL2 PTGDR TMBIM6 DR1 PRPF18 CEP164 CD4 CASC3 ZNRF4 NR0B1 GNAI3 DYNC1LI1 TIMELESS HTR5A POU3F2 CCHCR1
IGF1R F3 ASRGL1 ZXDB PLCB3 TG PNOC HEMK1 ESR1 SPACA9 NR0B2 ZWILCH DDB2 ERAP1 MYO1F ASB4 PTMA APOE KCND3 LSM14A PKP3 AHCYL2 HADH CDC14A PPP1R7
CREB1 RHOV ZWINT RABL6 HAVCR1 EDEM3 ATP6V0E1 DERA CACNA1D DBP KCNK5

Down-regulated or lower (51):
- ARFIP2 (ARF interacting protein 2)
- GATA3 (GATA binding protein 3)
- COL9A2 (collagen type IX alpha 2 chain)
- IL4R (interleukin 4 receptor)
- ZNF586 (zinc finger protein 586)
- ANKRD10 (ankyrin repeat domain 10)
- CASP3 (caspase 3)
- TMCO1 (transmembrane and coiled-coil domains 1)
- ACTB (actin beta)
- ELAC2 (elaC ribonuclease Z 2)
- DHRS2 (dehydrogenase/reductase 2)
- APOC4 (apolipoprotein C4)
- DENR (density regulated re-initiation and release factor)
- SKIC2 (SKI2 subunit of superkiller complex)
- CIB2 (calcium and integrin binding family member 2)
- EEA1 (early endosome antigen 1)
- WDR26 (WD repeat domain 26)
- ADCY2 (adenylate cyclase 2)
- PPAT (phosphoribosyl pyrophosphate amidotransferase)
- ARHGAP25 (Rho GTPase activating protein 25)
- GPR135 (G protein-coupled receptor 135)
- AKR1C1 (aldo-keto reductase family 1 member C1)
- HGF (hepatocyte growth factor)
- H3C11 (H3 clustered histone 11)
- MTFR1 (mitochondrial fission regulator 1)
- AQP1 (aquaporin 1 (Colton blood group))
- KAT6A (lysine acetyltransferase 6A)
- EML3 (EMAP like 3)
- ILK (integrin linked kinase)
- GAPVD1 (GTPase activating protein and VPS9 domains 1)
- DNAL4 (dynein axonemal light chain 4)
- CEP85 (centrosomal protein 85)
- CDC23 (cell division cycle 23)
- BET1 (Bet1 golgi vesicular membrane trafficking protein)
- GP2 (glycoprotein 2)
- FGA (fibrinogen alpha chain)
- CR2 (complement C3d receptor 2)
- USP14 (ubiquitin specific peptidase 14)
- CCDC40 (coiled-coil domain 40 molecular ruler complex subunit)
- AMOT (angiomotin)
- DDX19A (DEAD-box helicase 19A)
- ASGR2 (asialoglycoprotein receptor 2)
- LRP10 (LDL receptor related protein 10)
- STAT5B (signal transducer and activator of transcription 5B)
- DAXX (death domain associated protein)
- CRB1 (crumbs cell polarity complex component 1)
- CCDC170 (coiled-coil domain containing 170)
- SMNDC1 (survival motor neuron domain containing 1)
- NALF2 (NALCN channel auxiliary factor 2)
- TFDP1 (transcription factor Dp-1)
- CACNB1 (calcium voltage-gated channel auxiliary subunit beta 1)
